Organism: Homo sapiens
Source: Enrichr library RNAseq Automatic GEO Signatures Human
Set type: genes differentially expressed between conditions of a GEO RNA-seq study

Up-regulated or higher (250):
A2M, ACAD11, ACKR4, ACVR1, ADAM17, ADARB1, AGPAT4, AHRR, AK3P5, ANTXR2, ANXA13, AP000769.1, APCDD1, ARG2, ARHGAP24, ARHGEF40, ARID5A, ARL15, ARL4C, ARMC9, ARMH4, ARNT2, ARSD, ARSG, ATP10D,
ATP8B4, B3GAT3, BAALC, BGN, BICC1, BNIPL, BTBD19, C1QTNF3-AMACR, C1QTNF5, C2CD2, C5AR1, CACNA1C, CAMK2B, CBLB, CCDC71L, CCDC9B, CD163, CDH11, CICP16, CLIP2, CMB9-22P13.1, CMTM3, CMYA5, COL24A1, COL7A1,
COMMD7, CORO7, CPD, CPT1B, CRYAB, CTXN1, CUBN, DACT3, DAPK2, DCHS2, DDIT4L, DGKA, DIAPH2, DIP2C-AS1, DISC1, DLG3, DNAJB5, DNAJC12, DNM1P47, DNM3, DSTYK, DTWD1, DUSP23, DUSP4, EDNRA,
EEIG1, EFNB3, EIF4EP2, EOGT, ERFE, ETV1, FAT2, FBXL20, FBXO32, FCHSD2, FIBIN, FMNL1, FMOD, FNIP1, FYB1, GDF15, GLDN, GPC4, GRAMD1A, GRAMD1C, GUSBP3, GYPC, HDAC5, HDAC9, HMOX1,
HRNR, HSD11B1, HSPB7, IFT80, IMPG2, INHBE, IQCH, IRF2BPL, ITGA10, ITPA, ITPR2, KALRN, KCNJ15, KCTD10, KIF26B, KIRREL1, KLHL5, LARGE1, LBH, LDLR, LMO4, LPAL2, LRRC3, MAFB, MAPKBP1,
MCTP1, MEF2C, MMP11, MMP14, MMP19, MSI2, MTRNR2L4, MTRNR2L8, MTSS1, MUC20, MXD1, MYO1D, NCALD, NEDD9, NFATC4, NPR1, NR4A3, OLFML3, PARP8, PBX1, PCDHB13, PCGF2, PDE7B, PECAM1, PIK3R2,
PLAU, PLEKHG1, PLEKHH1, PLEKHH2, PLEKHO1, PLIN2, PLXNA4, PLXND1, PMS2P6, POU2F2, PPP1R3B, PRDM1, PRXL2C, PTK7, RAB31, RAMP1, RCAN2, RGCC, RGL2, RGS4, RHBDD2, RHOD, RHOQ, RIN2, RNF128,
RP1-130H16.18, RP11-295K3.1, RP11-526A4.1, RP11-574K11.31, RP11-61L23.2, RP11-927P21.5, RP13-104F24.3, RP4-613B23.5, RPLP0P2, RSPH3, SAMD4B, SCARF2, SCG5, SDCCAG8, SELENOF, SETBP1, SEZ6L2, SHISAL1, SHROOM3, SLC16A5, SLC22A23, SLC23A2, SLC35F5, SLC35H1, SLC4A3,
SLC67A1, SLC6A6, SLC6A9, SLC7A8, SMPDL3A, SNAP25, SNTB1, SNX18, SORBS1, SOX9, SPDYE1, SPOCD1, SQSTM1, SRC, SRD5A1, SSC5D, STIMATE-MUSTN1, STK38L, SUGCT, SZRD1, TANC1, TBX2, TEX9, TLE2, TMEM132B,
TMEM200A, TMEM63B, TMTC2, TNFSF4, TP53INP1, TP53INP2, TPGS1, TPP1, TPST2, TRPS1, TRPV4, TSHZ3, ULK1, UTS2B, VGLL4, WASL, XPR1, YAP1, YPEL5, ZMAT3, ZNF117, ZNF233, ZNF426, ZNF585A, ZNF836

Down-regulated or lower (250):
RASSF1 EME1 DDX54 CDC20 GTSE1 ADISSP FANCG POLE SHB E2F2 HIRIP3 ALYREF HAUS7 SF3A2 ARC TAF5 FANCD2 EHD1 FBL EIF2B1 DNMT1 SRM TRAP1 SLC25A5 SSRP1
SPAG5 NCAPD2 DPP9 KIFC1 AFAP1 KLF2 DGKZ DDX11 MKI67 XPO6 CALHM6 DBF4B TACC3 RP11-673C5.1 TRIP13 RPA3 PAQR4 RCC1 CDCA3 KIF20A DIS3L MTHFD1 KIF4A IRS2 CARD10
PTBP1 HNRNPA2B1 TCF19 PTTG1 FJX1 TBC1D2 ARHGEF39 EZR TPX2 ANXA2 BUB1 HNRNPM PRC1 CLPP RRM2 UAP1 RPL39L TIMELESS SNRNP25 NCAPG2 CAD PTPRQ HNRNPH3 CENPH TUBB4B
NCLN DLGAP5 OIP5 CCN2 ANP32B ORC1 PLK1 POLD1 RANBP1 EPS15L1 PCLAF MRPS34 MRPL37 SFPQ EFHD2 MCM4 C12orf75 RACGAP1 DTYMK DAZAP1 MON1A CCDC86 SNRPA SDC1 TUBB
PIMREG H2AZ1 PFAS ZMYND10 GADD45B TRIM28 BIRC5 SH2D4A CENPO CDKN3 NOL12 KIAA2013 CHAF1A YWHAH PDAP1 SAAL1 COQ2 ODC1 MFN2 GAS2L3 PRELID1 POLA2 PSRC1 TUBB2B CAPN15
TELO2 WRAP53 PRMT7 TROAP PHF19 LMNB1 PABPC4 U2AF2 FANCI CHTF18 NES PPM1G SAE1 NCAPH2 HNRNPA1 CCNB1 DVL1 GPN1 SUV39H1 RUVBL2 ANLN RBM19 MCM5 MATN3 CENPB
KHSRP KCND3 PKP4 ARL4A NUP214 LIG1 RNASEH2A KIF2C PPIH AC004381.6 LSM2 ILF3 STRA13 IPO4 NUSAP1 MCM2 DKK1 NSD2 SEMA3C TK1 RAB8A TYMS CCN3 CCNB2 NOTCH1
SAPCD2 FANCA KNTC1 TSR2 CHLSN SMYD2 FOXM1 PELP1 NRM CISD3 CENPP SIX1 KAZN MYBL2 NPR3 LOX MYO19 KPNA2 SPC24 TEAD4 IMPDH1 NDC80 UGDH TPM3 MCM7
TUBA1C RUMY2 AOPEP MAD2L1 ID1 KNSTRN TMEM171 BUB1B CDC25C HMGN2 SF3B3 PROSER2 POC1A RPS6KA4 NEFM TUBA1B TUBB3 LIMS2 CIT RPS10-NUDT3 SMPD4 SACK1D PRPF8 PSMB2 CRY1
ALPK2 TOR3A PRPS2 CEP85 DIAPH3 DDX39A ESPL1 KIF22 PRSS23 IQCB1 CDK5RAP2 UBE2C DDX19B ELOVL2 ERAL1 PBK PRPF19 LMNB2 TIMM44 RABL6 TMEM109 GPR75-ASB3 PSMC3 ENO1 CENPM

Set: Osteogenic Programming Fungal Metabolite GSE96788 1
Study: GSE96788
